# Ebolavirus(ZEBOV)_5day_Liver_None_GSE57214

Organism: Homo sapiens
Source: Harmonizome dataset GEO Signatures of Differentially Expressed Genes for Viral Infections
Set type: virus perturbation
Association: gene-virus associations by differential expression of gene following viral infection
Measurement: gene expression by microarray

Increased expression (300):
CXCL12, RAB1B, SLITRK2, PGK1, TUBG1, DLST, DENND2A, GRSF1, TTR, MXI1, ATP5F1B, KIFAP3, PTCD3, HMGCS2, MTF1, AK2, PCCB, ALB, GATAD1, VEGFB, PPIF, PRDX2, RFNG, HADHA, ARHGAP18,
USP10, HSPB6, PSTK, ELOVL2, ACADVL, TRPM8, SNRPB2, LIN37, EIF3G, FABP7, MPZ, SLC16A9, NUDT4, LRGUK, G0S2, TXNIP, RNF186, DCAF6, ECM1, AK4, MRPL48, DHRS7, NR2F6, GOT2, MUL1,
LPAR5, MMGT1, SCRT2, ACYP1, MRPL20, FGFBP3, NMD3, SLC27A5, UBE2E3, MGLL, SLC26A5, ACADS, SULF2, CFL2, CISD1, NALCN, STK25, ADIPOR1, SLC27A2, TM7SF2, DPY19L4, FAM13C, RIT2, RAB43, OR10H3,
VIPR1, AKTIP, SPDYA, SLC25A3, WFDC1, FAM8A1, ASL, ZFR2, ADGRL3, MDH2, MARCHF2, RND2, APOA1, IMMT, ABHD13, KRT32, MRPL39, PAXX, TOR1A, ACTL7B, TARS3, RBL2, NSUN7, CADM3, MOB4,
VSTM2A, ADSS1, ACTRT2, MYLIP, KAZALD1, PTP4A2, BANK1, POLR2M, EHHADH, SDHAF1, VSIG4, WDR93, DYNLL2, MGAT2, CPT2, EHD3, PPM1A, APOA2, CLMB, NDUFS2, ACADSB, ANXA11, CES1, RPAIN, ANAPC5,
OR52I2, NARS2, BRAP, CCDC142, TSEN34, PPP1R3G, ANXA10, OTUD6B, KCNJ16, IL11RA, TIMD4, TSPAN31, ADRA2B, GDF2, THAP12, STARD4, CYP26B1, HSPA1L, NRP1, GPR146, ASB8, IPO8, PHF7, MOB2, BRI3BP,
LPP, ACOT12, CREB3L3, CREBL2, RAF1, PDXK, RDM1, RTKN2, ATAD3A, GFRA4, FGD1, PARD6G, PLXNB3, CLEC4F, GPT2, EXOC3L1, FREM3, TK2, SUOX, FAM91A1, GATM, ZNF606, TRAPPC1, CDK5, SPICE1,
RDH10, SLC40A1, TFPI, PON1, RYK, ABCD3, LONP1, DOHH, NRXN1, TEDDM1, GLUD1, COQ10A, MAF, RHOU, RAP1GAP, IDH3B, ZFYVE27, LILRA5, FRY, IGFBP3, LRRTM2, DPH1, FCGR2B, APOA5, PJA1,
DGKK, PCP2, MCAT, TLE6, CCT6A, ID3, HAPLN1, FMN2, SAMD8, POLDIP2, MT-ND4, PTDSS2, NAALAD2, SLC25A16, PQBP1, SPOP, PEMT, GPS1, PAK3, BKGD, PRAMEF12, MS4A1, RAD54B, TMEM278, SELENOP,
NUDT17, FOXB1, CCNY, DKC1, ODAPH, TTC29, MTAP, TIMP2, CDC50A, TAGLN3, ATP5MC3, HACL1, CBX4, NDUFAF4, SLC2A8, DYNLT3, FGFRL1, HIGD1A, TRAF4, ARHGEF15, SCARF2, LOC101928761, YIPF4, GDPD2, SLC25A15,
TMEM70, ETFB, PEX16, TESMIN, PODN, SLCO2B1, SLIT2, FHIT, ANXA13, CHN1, DECR2, FAM151B, KIF27, HSF2BP, POSTN, UNC119B, KLF10, KRTAP10-7, B3GNT1, SLC25A18, GRIN2D, FBXO27, PPP3CB, HDAC3, NYNRIN,
COX19, PNLDC1, EIF1AY, DUT, ALDOB, UGT1A1, ENTPD4, MAPK8IP1, NRXN2, WIZ, PALM3, CHRNA5, ABHD6, CLIP4, OR5D14, COX4I2, MYL4, SLC25A5, KLF1, PANK3, STUM, IGFBP2, HPD, SURF2, OSCAR

Decreased expression (300):
EIF2AK2, PARP9, FAS, ST6GAL1, PSMB9, SHCBP1, TRIM21, PARP12, TBK1, ISG20, TAP1, SERPINA10, IFNAR2, XAF1, IFITM3, OGFR, FGA, LAPTM4A, ELF3, CTSC, PPT1, ADAR, XCL1, ASAP3, CCL19,
B2M, OR2V1, SERPINB9, DHX58, IFIT1B, KARS1, RAB7A, NKG7, OR10J5, MLKL, PDIA3, CD47, GPR39, CCHCR1, GRB2, FYRD1, CCN5, IKZF1, GDA, SHISA5, CDC25A, PDZRN3, FGB, CRP, PSMD7,
OXSR1, PTGIR, SACK1C, PKN2, NMI, G3BP2, M6PR, BCL2, FGG, STAT1, ST13, HCRT, RND1, NEK6, UBE2K, DGAT2, MOCOS, SLC30A5, RTP4, LYN, CPB2, PPA1, RUNX3, CDK9, OAS1,
NCAPG2, IRF1, TRIM6, CCND1, PLAC8L1, ATP6V1D, GBP7, CSF3R, DDX60, NMT1, AMBP, C6orf62, DPY19L1, PSMB8, AFTPH, LIG1, UBE2L6, CMPK2, IFIT2, TLR2, PDIA6, ZC3HAV1, SLCO3A1, ACTR1A, SIRPB1,
USP37, MANF, P4HB, PCDH17, TENT5A, GZMA, RBL1, CLTB, PPP3CC, ITGA2, VDAC3, GRK3, CCDC121, CLU, SPATS2L, TGFA, C3, OPN1LW, TNFRSF14, ZWINT, MCM5, SPP1, SYNC, TNFRSF9, TDRD7,
CFB, CDHR5, NUDT3, UHRF2, ARHGEF26, SEC11A, NFKBIB, IL34, DUSP11, ITGB7, NOL3, CTSW, IFITM2, TACC3, SAP30, F11R, LAT, CALHM6, VPS26C, CST7, GBP6, SMARCB1, PLSCR1, RAP2C, ATP6V0E1,
TMED7, DERL1, CKAP4, NOL11, CYREN, CD300A, POLR1E, DTX3L, PSMB10, CXCL10, ECE2, STOM, WARS1, TMEM179B, FGL1, KLRD1, IRGM, TBPL2, TNFSF10, IFI44, TWF2, HMGXB4, CCT2, SLFN12L, RAI14,
SPON1, PTPN6, MAP2K4, RALY, BACH1, CALR, POLQ, HIVEP2, SNRPA1, BIRC2, NFKBIA, TNFSF13B, TAP2, HSP90AB1, RUVBL1, NAA20, PID1, PRKCQ, HPX, MKI67, STX18, HLA-A, KLK10, LRG1, ZBP1,
PYGB, GBP5, PIK3CD, CD22, SEMA4D, SMC4, SMC2, SGCB, MYO1F, IFIH1, GPX3, TRIM6-TRIM34, TRIM25, RIPK1, STAT4, TIFA, CCDC88C, CAPZB, PARP11, CASP1, NUCB2, PRELID2, PDIA4, TPST2, POLDIP3,
PLCL2, PROCR, VWA5A, SP2, USP14, PCDHGB6, IFI35, BMPR1A, GOSR1, ARHGDIB, RNF135, DMP1, AIDA, LSM14A, BAK1, SURF4, NOSTRIN, GBP4, GIMAP4, ENPP4, TBCB, ALOX12, ITIH3, LSP1, PAPOLA,
STEAP4, E2F3, C11orf58, MRGPRX3, FAM184A, UGDH, ATP8B4, CAMSAP1, LDHAL6B, ADPGK, HSPB8, NET1, FAF2, SRGAP1, DNAJA2, CFL1, EHF, FLOT2, ANXA7, DCUN1D3, ITM2C, IFIT3, ATAD5, SYTL3, KIF4A,
TUT4, ACOD1, CDK14, DAXX, NAPSA, BID, BTF3, SLC35F5, TESPA1, ADCK2, MAP2K1, TMEM41A, BCL2A1, JPT2, RPN1, PLAAT3, MCM6, JAK3, MLLT1, FBXL19, LGALS3, SLFN13, TRPM5, IRF9, ZBTB16

Study: GSE57214
Link: http://www.ncbi.nlm.nih.gov/geo/query/acc.cgi?acc=GSE57214
